ASB1
Homo sapiens, CM4AI KOLF21J CRISPRi Gene Perturbation Atlas, Harmonizome

Up-regulated genes (201):
THSD1, KIF2C, SSH2, PRR22, DLX4, PASD1, ITGAL, CUL3, SSTR1, CORO6, ABCG4, LOC112694756, OR2T8, CCIN, EDN2, ZC3H11B, OR1R1, MYLK2, SATL1, MISP, TNPO2, ADCY9, SYTL4, PVRIG, ZNF679,
MYO1G, STRIT1, NOG, FAM167A, UGT1A6, TMEM276-ZFTRAF1, FCER1G, SENP8, MRLN, ERAP2, MPIG6B, ZC3H11A, SLC36A2, VXN, MYO16, SERPIND1, TBC1D2, PTGER2, ATG4C, TXLNB, ZNF831, MUC20, CARD18, CACNA1C, KLK12,
MPV17L, GPR82, CCDC13, CT55, MUC5B, TNFSF18, KCNN4, PCDHGB2, GRAP2, TSGA13, LRG1, LMOD2, CEACAM21, PVALEF, CAMK2A, ECT2L, ANKRD33, GPR101, DGCR6L, NELL1, PPP5C, CRYBB2, RPL21, IL9R, FAM151A,
PCDHGA9, HHEX, CCDC42, DNAAF6, CEP43, PPP1R3A, NLRP6, SLU7, MUC13, TG, CPZ, CLEC18A, TOPAZ1, SCGB1A1, XCL1, PRSS41, TMEM176A, MS4A15, PPP1R14C, HFM1, BAP1, DYNC1I2, RAB28, RLN1, LCP2,
EPOP, NUTM2B, LEP, ACAT1, OIT3, GJA10, BDKRB1, SAMD7, SPDYC, PDCD1, CDK9, CHRNB2, CLEC4G, DNAAF1, CDHR4, CCR7, PANK1, SACK1A, POU5F1B, PTPN11, PRSS1, LY6H, IL1R1, RDH8, CDH26,
ENPP7, IL4I1, COL4A3, NIPAL4, ZG16, GPR37L1, CATIP, MACROD1, CYBB, MR1, WFDC10A, OR1D2, INSC, ZNF648, HMGCLL1, CX3CL1, FRK, GTF2A1, DRC8, FATE1, ZNF695, CNGB1, CHI3L2, CIMIP7, HBE1,
ADH1A, TPSD1, TWIST1, BOLA2, HSP90AA1, BLOC1S2, HAND1, PCDHA6, TSR2, SPINK13, DERPC, SLFN14, LY6G6C, ADPRS, VWA5B2, RNASE2, DQX1, PGC, TYRP1, TAS2R19, EGR3, ZNF723, TGM1, SPAM1, CHRNA10,
AIDA, MAPK8IP1, ZNF324B, INCA1, GRIFIN, EDDM3A, GCOM1, B4GALT6, ACYP1, CEP57L1, GNRH2, BTK, MSANTD3, HBP1, IL40, RASSF10, SMYD1, TRIM27, REP15, MCTP1, PHGR1, REELD1, ZDHHC14, RASL10A, ERICH4,
TMC6
